Organism: Homo sapiens
Source: Harmonizome dataset NIBR DRUG-seq U2OS MoA Box Gene Expression Profiles
Set type: drug perturbation
Association: gene-drug perturbation associations by differential expression of gene following drug perturbation
Measurement: gene expression by RNA-seq

Increased expression (57):
- MT2A (metallothionein 2A)
- CIB1 (calcium and integrin binding 1)
- FKBP1A (FKBP prolyl isomerase 1A)
- MT1E (metallothionein 1E)
- TGM2 (transglutaminase 2)
- NAA10 (N-alpha-acetyltransferase 10, NatA catalytic subunit)
- RPL37 (ribosomal protein L37)
- GLRX (glutaredoxin)
- ATOX1 (antioxidant 1 copper chaperone)
- SYTL3 (synaptotagmin like 3)
- SERP1 (stress associated endoplasmic reticulum protein 1)
- HRNR (hornerin)
- MYL6 (myosin light chain 6)
- CSRP1 (cysteine and glycine rich protein 1)
- TIMP1 (TIMP metallopeptidase inhibitor 1)
- C11orf24 (chromosome 11 open reading frame 24)
- TIMM8B (translocase of inner mitochondrial membrane 8 homolog B)
- OCIAD2 (OCIA domain containing 2)
- UPP1 (uridine phosphorylase 1)
- NT5C3B (5'-nucleotidase, cytosolic IIIB)
- KIFC3 (kinesin family member C3)
- SNU13 (small nuclear ribonucleoprotein 13)
- RPL31 (ribosomal protein L31)
- VAPA (VAMP associated protein A)
- RUVBL1 (RuvB like AAA ATPase 1)
- MT1H (metallothionein 1H)
- RPL30 (ribosomal protein L30)
- MRPL36 (mitochondrial ribosomal protein L36)
- CCND3 (cyclin D3)
- HMGA1 (high mobility group AT-hook 1)
- TUBA1B (tubulin alpha 1b)
- NTHL1 (nth like DNA glycosylase 1)
- EIF4EBP1 (eukaryotic translation initiation factor 4E binding protein 1)
- TIMM13 (translocase of inner mitochondrial membrane 13)
- NME1 (NME/NM23 nucleoside diphosphate kinase 1)
- CLMB (calcimembrin)
- KRT18 (keratin 18)
- KRT34 (keratin 34)
- VIM (vimentin)
- TRAP1 (TNF receptor associated protein 1)
- PES1 (pescadillo ribosomal biogenesis factor 1)
- COTL1 (coactosin like F-actin binding protein 1)
- INSL4 (insulin like 4)
- TSPO (translocator protein)
- NNMT (nicotinamide N-methyltransferase)
- SNRPB2 (small nuclear ribonucleoprotein polypeptide B2)
- MPG (N-methylpurine DNA glycosylase)
- DCTPP1 (dCTP pyrophosphatase 1)
- IFITM2 (interferon induced transmembrane protein 2)
- SRMS (src-related kinase lacking C-terminal regulatory tyrosine and N-terminal myristylation sites)
- TPST1 (tyrosylprotein sulfotransferase 1)
- CAPN2 (calpain 2)
- CCT5 (chaperonin containing TCP1 subunit 5)
- TMEM109 (transmembrane protein 109)
- CCDC85B (coiled-coil domain containing 85B)
- BOP1 (BOP1 ribosomal biogenesis factor)
- CASP4 (caspase 4)

Decreased expression (99):
CLPTM1L, LOXL4, TPM1, SERPINE1, APOBEC3B, PDLIM1, HSPB1, CPA4, CRYAB, CXCL14, MAB21L4, DHRS2, GSN, S100A10, MAGED1, SMIM29, ERG28, CTSH, SSC4D, SCX, WNT6, SHOC1, TMEM45A, LFNG, ALDH3B1,
LAMA5, C1orf198, SLC12A7, PTP4A3, METRNL, REXO2, PARP14, WNT11, RING1, PCF11, RNF187, MFAP2, SPC25, BEST1, MARCKSL1, CD70, NAB2, TMEM106C, TRIM16, SOX4, CAVIN1, KLK6, FOLR2, ZXDB, SERPINH1,
DDIT4, PINK1, COL1A1, CDPF1, PDXK, TNNI3, EXD3, RAB15, DEPP1, SYNPO, RFX5, GPC1, TTC23, HAPLN1, SACK1H, HR, MASTL, LRP10, IP6K2, UBE4B, TMSB4X, SNTA1, SCD, MLF1, CITED2,
CSDC2, RNASEH2A, SEL1L3, FSTL1, APLP1, B4GALNT1, ENC1, RNF115, EDN2, MEX3A, CALR, KRT80, ACTG1, SUN3, PFDN1, GABARAP, SNIP1, STMN1, NIF3L1, TGM1, TP53INP1, FDFT1, ATP6AP1, MAT2B

Gene set: BA-10-WH12_1uM
Dose=1uM, N-[5-(1-methylcyclopropyl)-1H-pyrazol-3-yl]-5-(5,6,7,8-tetrahydropyrido[3,4-d]pyrimidin-4-yloxy)indole-1-carboxamide, VEGFR-2 (FLK-1/KDR) Inhibitors targeting KDR (Novartis, 56970466)
Link: https://pubchem.ncbi.nlm.nih.gov/compound/56970466
